Set: BRD-K57080016_selumetinib_HS578T_24_h_0.04_um
Species: Homo sapiens
Database: Harmonizome dataset LINCS L1000 CMAP Signatures of Differentially Expressed Genes for Small Molecules
Set type: small molecule perturbation
Association: gene-small molecule associations by differential expression of gene following small molecule perturbation
Measurement: gene expression by L1000 assay

Increased expression (50):
- ABHD6 (abhydrolase domain containing 6, acylglycerol lipase)
- ACKR3 (atypical chemokine receptor 3)
- ADIRF (adipogenesis regulatory factor)
- ALCAM (activated leukocyte cell adhesion molecule)
- AMIGO2 (adhesion molecule with Ig like domain 2)
- AQP3 (aquaporin 3 (Gill blood group))
- ATP1B1 (ATPase Na+/K+ transporting subunit beta 1)
- BCL6 (BCL6 transcription repressor)
- BEX3 (brain expressed X-linked 3)
- BTG2 (BTG anti-proliferation factor 2)
- CDH3 (cadherin 3)
- CDKN1C (cyclin dependent kinase inhibitor 1C)
- CEBPD (CCAAT enhancer binding protein delta)
- CES1 (carboxylesterase 1)
- CNN1 (calponin 1)
- COL4A5 (collagen type IV alpha 5 chain)
- DDR1 (discoidin domain receptor tyrosine kinase 1)
- EPAS1 (endothelial PAS domain protein 1)
- ETS2 (ETS proto-oncogene 2, transcription factor)
- FBXO2 (F-box protein 2)
- FOLR1 (folate receptor alpha)
- GPC4 (glypican 4)
- H2AC6 (H2A clustered histone 6)
- IGHM (immunoglobulin heavy constant mu)
- IL32 (interleukin 32)
- KLHL21 (kelch like family member 21)
- KRT18 (keratin 18)
- LIMS2 (LIM zinc finger domain containing 2)
- MAOB (monoamine oxidase B)
- MEIS1 (Meis homeobox 1)
- MLLT11 (MLLT11 transcription factor 7 cofactor)
- NEFH (neurofilament heavy chain)
- NXN (nucleoredoxin)
- PDGFA (platelet derived growth factor subunit A)
- PLPP1 (phospholipid phosphatase 1)
- PTGDS (prostaglandin D2 synthase)
- RAB11FIP1 (RAB11 family interacting protein 1)
- RAB21 (RAB21, member RAS oncogene family)
- RYBP (RING1 and YY1 binding protein)
- SH3BGRL (SH3 domain binding glutamate rich protein like)
- SIK1 (salt inducible kinase 1)
- SLC1A4 (solute carrier family 1 member 4)
- SLC2A1 (solute carrier family 2 member 1)
- SLC38A1 (solute carrier family 38 member 1)
- SOX4 (SRY-box transcription factor 4)
- SPON2 (spondin 2)
- TENT5A (terminal nucleotidyltransferase 5A)
- TNS1 (tensin 1)
- TOX3 (TOX high mobility group box family member 3)
- TSC22D3 (TSC22 domain family member 3)

Decreased expression (82):
1060P11.3, ALDH1A3, ALOX5, APOBEC3B, ARHGDIB, ASPH, AURKB, BRCA1, CCNA2, CCND1, CCNF, CDC25A, CDC6, CDK1, CENPU, CEP55, CP, CXCL8, DCK, DKK1, DOCK4, DPYD, DTL, DUSP6, ECT2,
EGFR, EGR1, EGR3, EMP1, ERAP2, ETV1, FANCI, FANCL, FCGBP, FEN1, FOSL1, FOXM1, GATM, GINS1, GINS2, GMNN, HMGA2, IGF2BP3, IGFBP5, KIF18B, LIG1, LMNB1, LTF, MAFF, MCM10,
MCM2, MCM3, MCM5, MCM6, MELK, MYBL1, NDC80, NT5E, NUP62, PAPSS2, PCLAF, PHLDA1, PHLDA2, PNP, PRIM1, RAD51, RAD51AP1, RFC4, RHOBTB3, RRM2, S100A7, SHCBP1, SLC4A4, SPP1, SPRY2,
STC1, STX1A, TMEM158, TTK, TYMS, UBE2C, UNG
